Organism: Homo sapiens
Source: Enrichr library LINCS L1000 Chem Pert
Set type: genes differentially expressed after treatment with a drug or compound
Resource: https://clue.io/

Up-regulated or higher (114):
- AAGAB (alpha and gamma adaptin binding protein)
- AAK1 (AP2 associated kinase 1)
- AASS (aminoadipate-semialdehyde synthase)
- ABR (ABR activator of RhoGEF and GTPase)
- ACAA1 (acetyl-CoA acyltransferase 1)
- ACP2 (acid phosphatase 2, lysosomal)
- ADAM10 (ADAM metallopeptidase domain 10)
- ADCY2 (adenylate cyclase 2)
- AKAP9 (A-kinase anchoring protein 9)
- ALDOB (aldolase, fructose-bisphosphate B)
- ALMS1 (ALMS1 centrosome and basal body associated protein)
- AMACR (alpha-methylacyl-CoA racemase)
- AMT (aminomethyltransferase)
- AMZ2 (archaelysin family metallopeptidase 2)
- ANK1 (ankyrin 1)
- ANKRD12 (ankyrin repeat domain 12)
- AP3S2 (adaptor related protein complex 3 subunit sigma 2)
- APBB2 (amyloid beta precursor protein binding family B member 2)
- APC2 (APC regulator of Wnt signaling pathway 2)
- ARHGAP12 (Rho GTPase activating protein 12)
- ASB4 (ankyrin repeat and SOCS box containing 4)
- ATG12 (autophagy related 12)
- ATP11B (ATPase phospholipid transporting 11B (putative))
- ATXN10 (ataxin 10)
- ATXN7L1 (ataxin 7 like 1)
- B3GALT1 (beta-1,3-galactosyltransferase 1)
- BAZ2A (bromodomain adjacent to zinc finger domain 2A)
- BCL10 (BCL10 immune signaling adaptor)
- BHMT2 (betaine--homocysteine S-methyltransferase 2)
- BNC2 (basonuclin zinc finger protein 2)
- BTN3A3 (butyrophilin subfamily 3 member A3)
- C2orf68 (chromosome 2 open reading frame 68)
- C5 (complement C5)
- CACFD1 (calcium channel flower domain containing 1)
- CAPRIN1 (cell cycle associated protein 1)
- CASKIN2 (CASK interacting protein 2)
- CCKAR (cholecystokinin A receptor)
- CCL25 (C-C motif chemokine ligand 25)
- CCR3 (C-C motif chemokine receptor 3)
- CD40 (CD40 molecule)
- CD81 (CD81 molecule)
- CDC42EP1 (CDC42 effector protein 1)
- CDHR1 (cadherin related family member 1)
- CENPI (centromere protein I)
- CEP76 (centrosomal protein 76)
- CGGBP1 (CGG triplet repeat binding protein 1)
- CHIT1 (chitinase 1)
- CHN2 (chimerin 2)
- CLDN7 (claudin 7)
- CLN3 (CLN3 lysosomal/endosomal transmembrane protein, battenin)
- CNTN1 (contactin 1)
- CPNE6 (copine 6)
- CRBN (cereblon)
- CREB1 (cAMP responsive element binding protein 1)
- CRTC3 (CREB regulated transcription coactivator 3)
- CRY2 (cryptochrome circadian regulator 2)
- CYP2J2 (cytochrome P450 family 2 subfamily J member 2)
- DBT (dihydrolipoamide branched chain transacylase E2)
- DICER1 (dicer 1, ribonuclease III)
- DNAH3 (dynein axonemal heavy chain 3)
- DNAI2 (dynein axonemal intermediate chain 2)
- DNTTIP2 (deoxynucleotidyltransferase terminal interacting protein 2)
- DTL (denticleless E3 ubiquitin protein ligase adapter)
- EDEM1 (ER degradation enhancing alpha-mannosidase like protein 1)
- EIF4B (eukaryotic translation initiation factor 4B)
- ELOC (elongin C)
- EP300 (EP300 lysine acetyltransferase)
- EPN2 (epsin 2)
- EPOR (erythropoietin receptor)
- ERAP1 (endoplasmic reticulum aminopeptidase 1)
- ERG (ETS transcription factor ERG)
- ERGIC3 (ERGIC and golgi 3)
- ERLIN1 (ER lipid raft associated 1)
- ESR1 (estrogen receptor 1)
- FAIM (Fas apoptotic inhibitory molecule)
- FBXL12 (F-box and leucine rich repeat protein 12)
- FNDC4 (fibronectin type III domain containing 4)
- GDI2 (GDP dissociation inhibitor 2)
- GNA11 (G protein subunit alpha 11)
- GORASP2 (golgi reassembly stacking protein 2)
- GRN (granulin precursor)
- GZMA (granzyme A)
- HDAC1 (histone deacetylase 1)
- HIF1A (hypoxia inducible factor 1 subunit alpha)
- HLA-DQB1 (major histocompatibility complex, class II, DQ beta 1)
- HSP90B1 (heat shock protein 90 beta family member 1)
- HSPH1 (heat shock protein family H (Hsp110) member 1)
- IGHM (immunoglobulin heavy constant mu)
- IGLV2-23 (immunoglobulin lambda variable 2-23)
- INPP4A (inositol polyphosphate-4-phosphatase type I A)
- ITGA2 (integrin subunit alpha 2)
- KANSL1L (KAT8 regulatory NSL complex subunit 1 like)
- KIAA0753 (KIAA0753)
- LDLRAP1 (low density lipoprotein receptor adaptor protein 1)
- LOXL1 (lysyl oxidase like 1)
- MBNL2 (muscleblind like splicing regulator 2)
- MELK (maternal embryonic leucine zipper kinase)
- NUP210 (nucleoporin 210)
- OGFRL1 (opioid growth factor receptor like 1)
- PKP3 (plakophilin 3)
- PTK2B (protein tyrosine kinase 2 beta)
- RNF34 (ring finger protein 34)
- SH3BP5 (SH3 domain binding protein 5)
- SIRT3 (sirtuin 3)
- SMC1A (structural maintenance of chromosomes 1A)
- SMNDC1 (survival motor neuron domain containing 1)
- SND1-IT1 (SND1 intronic transcript 1)
- SPACA9 (sperm acrosome associated 9)
- SYNGR3 (synaptogyrin 3)
- TLCD3A (TLC domain containing 3A)
- TRIM13 (tripartite motif containing 13)
- USP14 (ubiquitin specific peptidase 14)
- XK (X-linked Kx blood group antigen, Kell and VPS13A binding protein)
- ZC3H7B (zinc finger CCCH-type containing 7B)

Down-regulated or lower (47):
- FERMT2 (FERM domain containing kindlin 2)
- IRF5 (interferon regulatory factor 5)
- IDUA (alpha-L-iduronidase)
- ATXN2L (ataxin 2 like)
- PIGF (phosphatidylinositol glycan anchor biosynthesis class F)
- KLK13 (kallikrein related peptidase 13)
- PDE4DIP (phosphodiesterase 4D interacting protein)
- DPY19L2P2 (DPY19L2 pseudogene 2)
- ATP8B2 (ATPase phospholipid transporting 8B2)
- FMO2 (flavin containing dimethylaniline monoxygenase 2)
- DUSP3 (dual specificity phosphatase 3)
- NALF2 (NALCN channel auxiliary factor 2)
- STMN1 (stathmin 1)
- MYDGF (myeloid derived growth factor)
- CALCRL (calcitonin receptor like receptor)
- NQO2 (N-ribosyldihydronicotinamide:quinone dehydrogenase 2)
- PREPL (prolyl endopeptidase like)
- LOC220594
- COPS8 (COP9 signalosome subunit 8)
- CALU (calumenin)
- ATXN10 (ataxin 10)
- SHTN1 (shootin 1)
- KLHL22 (kelch like family member 22)
- CTAG2 (cancer/testis antigen 2)
- CSTF2 (cleavage stimulation factor subunit 2)
- ATP2B2 (ATPase plasma membrane Ca2+ transporting 2)
- PLPP1 (phospholipid phosphatase 1)
- KCNJ5 (potassium inwardly rectifying channel subfamily J member 5)
- KIF22 (kinesin family member 22)
- PPBP (pro-platelet basic protein)
- CD164 (CD164 molecule)
- ATP5MJ (ATP synthase membrane subunit j)
- ADAMTS7 (ADAM metallopeptidase with thrombospondin type 1 motif 7)
- FBXO21 (F-box protein 21)
- DYNC1LI2 (dynein cytoplasmic 1 light intermediate chain 2)
- ABCE1 (ATP binding cassette subfamily E member 1)
- CACNA1I (calcium voltage-gated channel subunit alpha1 I)
- COPS7B (COP9 signalosome subunit 7B)
- ANO10 (anoctamin 10)
- HLA-DRA (major histocompatibility complex, class II, DR alpha)
- DBP (D-box binding PAR bZIP transcription factor)
- ITPKC (inositol-trisphosphate 3-kinase C)
- WASF3 (WASP family member 3)
- TAPBPL (TAP binding protein like)
- GFUS (GDP-L-fucose synthase)
- ATP6V0A1 (ATPase H+ transporting V0 subunit a1)
- IFT74 (intraflagellar transport 74)

Set: CPC018 MCF7 6H-butein-10.0
